Gene set: A549 RUCAPARIB 10NM 24H
Species: Homo sapiens
Database: Enrichr library Sciplex Drug Perturbation Signatures 2025
Set type: genes differentially expressed after treatment with a drug or compound
Resource: https://jaspar.elixir.no/

Up-regulated or higher (500):
AACS, ABCC2, ABTB3, ACADVL, ACSL3, ACTN4, ACTR2, ACYP2, ADAM10, ADAM9, ADGRE5, ADGRG6, ADISSP, AFTPH, AGFG1, AGR2, AIFM2, AKR1B10, AKR1C2, AKR1C3, ALDH1A1, ALDH3A1, ALPK2, ANK3, ANP32B,
ANXA2, AOPEP, AP1S3, APRT, ARHGAP11B, ARHGAP17, ARHGAP18, ARHGAP21, ARHGAP35, ASAP1, ASPH, ASPHD1, ASXL1, ATF6, ATP13A3, ATP1B1, ATP2B1, ATP8B1, ATRX, BCCIP, BCL6, BCL7A, BCLAF1, BLTP1, BLTP3B,
BMPR1A, BOD1L1, BRAF, BRCA1, BSG, C1GALT1, CA12, CALD1, CALR, CAMK2D, CAMK2G, CAPZB, CASK, CAVIN1, CBR4, CBX1, CCDC57, CCDC88A, CCND1, CCND3, CCT3, CD109, CD81, CDC37, CDC42EP3,
CDPF1, CEACAM6, CELF1, CENPF, CENPP, CERS6, CFAP44, CHD3, CHD9, CHST12, CKAP4, CLASRP, CLINT1, CLMN, CLTC, CLU, CNNM1, COASY, COG5, COMMD1, COPS3, COQ10B, CORO1B, COX6B1, COX8A,
CPA6, CPLANE1, CPNE1, CPSF7, CRTAP, CRYBG3, CSNK1A1, CSNK1G1, CST1, CSTPP1, CUEDC1, CUL1, CYP24A1, CYP4F3, CYRIB, DBF4, DCAF10, DCAF5, DCAF6, DCAKD, DCBLD1, DEGS1, DELE1, DHCR24, DHX33,
DHX40, DIAPH2, DNAJB6, DOCK10, DSPP, DTL, EBF1, ECE1, ECPAS, ECT2, EEF1B2, EEF2, EFTUD2, EIF2AK4, EIF3H, EIF4B, EIF4G1, EIF5, ELF3, ELMO1, EMC10, ENO1, EPB41, ERBIN, ESF1,
EZH1, FADS2, FAM107B, FAM135A, FAM13B, FAM149B1, FAM168A, FARP2, FARS2, FBL, FEZ2, FKBP11, FLNB, FN1, FRS2, FTL, FXR1, FYCO1, G3BP1, GCLM, GDE1, GFOD2, GK5, GLYAT, GLYR1,
GNPNAT1, GOLPH3L, GPR39, GPRC5A, GTF2I, GTF3C5, GULP1, H3-3B, HARS1, HAT1, HDAC8, HECTD1, HECW1, HELLS, HID1, HNF1A, HNRNPA3, HNRNPD, HSP90AA1, HSP90B1, HSPA5, IMMP2L, INPP4B, INTS4, IQGAP2,
IRAK1, IRAK4, ISG20L2, IWS1, JAK1, JPT1, JUP, KANK1, KARS1, KAT6A, KHDRBS1, KIAA1217, KIF1B, KIF2A, KLF3, KMT5A, KPNA2, KRT18, KRT19, KRT7, KRT8, KRT81, LAPTM4B, LDHB, LIMCH1,
LIN54, LIN9, LITAF, LMNA, LPCAT3, LPP, LRRFIP1, LY6E, MACROD1, MAD1L1, MADD, MAGED1, MAML2, MAN1A2, MAP1B, MAP3K5, MAP4, MAP4K3, MAP4K5, MARCKS, MBD5, MBNL1, MCM5, MCU, MDM4,
MED15, MEF2A, MGST1, MMP7, MON2, MORC4, MOSMO, MPRIP, MRPL18, MRPL43, MRPS11, MRPS23, MRPS34, MRPS5, MSI2, MSN, MTA1, MTREX, MTUS1, MYL6, MYO10, NAA35, NAA50, NAGK, NAMPT,
NAP1L1, NCBP1, NCBP3, NCKAP5, NCOA3, NECTIN2, NFAT5, NHP2, NIPSNAP2, NOL9, NPLOC4, NRP2, NSA2, NUCKS1, NUSAP1, P4HA1, PARD3, PCBD2, PCCA, PCDH9, PDE10A, PDE4B, PDE4D, PDIA6, PDZD8,
PHACTR4, PHC3, PHGDH, PHPT1, PIGG, PKM, PLEKHA1, PLEKHG2, PLEKHH2, PLXNB2, PMS1, POFUT3, POLR2A, PPHLN1, PPP2R2A, PPP6R3, PRKAB2, PRKAR2A, PRKCZ, PRKDC, PRKX, PRMT1, PROSER2, PRPF40A, PRRC2C,
PRSS23, PSD3, PSMA4, PSMA7, PSMC1, PSMD1, PTGES3, PTGR1, PTPN1, PTRH2, QRICH1, RAB10, RAB28, RAB40C, RAD21, RALGAPA1, RBM15, RBM47, RBM8A, RFK, RHOBTB1, RNASE3, RNASEH1, RNF111, RNF13,
RNF213, ROCK2, RPAP3, RPL18, RPL22, RPL26L1, RPL37A, RPL38, RPL41, RPL5, RPL7, RPLP1, RPLP2, RPS12, RPS15, RPS19, RPS2, RPS23, RPS24, RPS3, RPS5, RPS8, RPTOR, RSL1D1, RSRC1,
RTN3, RUVBL1, S100A4, S100A6, SAFB, SAMD4B, SART3, SBNO1, SCAI, SCAMP3, SCFD2, SDCCAG8, SEC16A, SEC61A1, SELENOF, SELENOI, SERBP1, SERINC1, SETX, SF3B1, SF3B2, SH3D19, SHKBP1, SHLD2, SIPA1L3,
SLC12A2, SLC23A1, SLC25A17, SLC30A9, SLC7A11, SLC9A1, SLTM, SMARCA1, SMC6, SMG1, SMIM44, SNF8, SNRPB, SNX13, SORT1, SOS1, SOX9, SPOP, SPSB1, SPTBN1, SPTLC2, SSR1, SSU72, ST8SIA4, STAG2,
STARD3, STAT1, STK24, STMN1, STX16, STXBP1, SUGP2, SUMO2, SYNGR2, TAC4, TACC2, TADA2A, TAF2, TASOR2, TAX1BP1, TBC1D9B, TC2N, TCAF1, TET1, TEX2, TFPI2, TGIF1, THEM4, TIMM23, TIMM50,
TIMP1, TLE1, TLE5, TLN1, TM4SF1, TM4SF20, TMEM156, TMOD3, TNPO3, TNRC18, TOP1, TOP2A, TP53, TPM3, TPM4, TRIM37, TRIOBP, TRIP12, TSPAN3, TTBK2, TTC17, TUBA1B, TUBGCP5, TUT7, TYW3,
UBAC2, UBAP2, UBE2E3, UBE2H, UBE2R2, UBL4A, UCK2, URB1, USF2, USP6NL, VPS13C, VPS72, WDFY2, WSB1, XPO1, YLPM1, YWHAB, YWHAZ, ZBTB20, ZC3H8, ZDHHC20, ZFAND3, ZMYND8, ZNF217, ZNF800

Down-regulated or lower (500):
AAK1 AATF ABCC1 ABCC3 ABHD12 ABL2 ACAP2 ACBD3 ACBD6 ACLY ADAMTS10 ADCY9 ADD3 ADNP AGAP1 AGTPBP1 AHCY AHCYL2 AK3 AKAP10 AKAP12 AKAP9 AKT3 ANKRD11 ANKRD17
ANKRD27 ANKRD44 ANXA7 APP AQR AREL1 ARHGAP24 ARHGAP26 ARHGAP42 ARHGAP5 ARID1B ARL4C ASH1L ASPM ATP1B3 ATP5MC1 ATRN ATXN2 AUTS2 AVL9 BABAM2 BAIAP2L1 BCAS3 BCL2L1 BCL2L13
BEND7 BICC1 BIRC6 BMERB1 BMPR1B BMPR2 BPTF BRWD3 CABIN1 CACNA1D CAPNS1 CCDC142 CCT4 CCT5 CD46 CDC27 CDC42BPA CDC42SE2 CDHR3 CENPB CEP83 CEP95 CFAP36 CHFR CHKA
CHST11 CKAP5 CLIP1 CLIP4 CLNS1A CMC1 CNTN1 CNTNAP3 CNTNAP3B COA1 COX7C CP CRIM1 CRK CTBP2 CUL5 CUX1 CYFIP1 CYSTM1 DARS1 DENND1A DENND4A DENND4C DGKG DHRS3
DHX57 DIS3L2 DNAAF9 DNAJC1 DNAJC16 DNAJC5 DOCK1 DOCK5 DPY19L3 DUSP16 DYNC2H1 E2F3 EAPP EDEM3 EFNA5 EIF2AK2 EIF2S3 ENTPD5 EPB41L4A EPN2 EPS8 ERRFI1 ETFA EVA1C EXOC6
EXOC6B FAF2 FAM161A FAM171A1 FAM193A FAM222B FAT1 FBH1 FBXL17 FBXO17 FBXO42 FBXW4 FGB FGFR1 FGG FOSL1 FOXK2 FOXP1 FPGS FZR1 GABPB2 GALM GALNT15 GAPDH GDNF
GFPT1 GLIS3 GMPS GNAL GNE GOLGA2 GOLGA4 GOLM2 GPATCH8 GPBP1L1 GPC6 GPCPD1 GPD2 GPHN GPX2 GRAMD1A GRB10 GRIN2D GSTCD GTF2IRD1 GYS1 HEATR1 HERC2 HERC4 HGSNAT
HIF1A HILPDA HIP1 HKDC1 HMBOX1 HMGCS1 HNRNPR HOMER2 HOOK3 HSPA4 HSPA9 HUWE1 IFT74 IGF2BP1 IGF2BP3 IGFBP4 IMMP1L IMMT INF2 IPO7 IQCJ-SCHIP1 IREB2 ITFG2 ITM2C JMJD1C
KANSL1 KCNT2 KDELR1 KDELR2 KDM5B KDM6A KHDC4 KIF13A KIF13B KIF21A KIF3B KMT2A KPNA1 LIMD1 LIMS1 LIN52 LNPEP LONP2 LPGAT1 LUC7L MAML3 MAP2K5 MAP3K14 MAP3K20 MAPK8
MARK3 MAVS MBTD1 MED13 MED13L MEGF8 MEGF9 MEIS3 MIA3 MICAL3 MKLN1 MORF4L1 MTA3 MTCL1 MTIF2 MTRFR MUC5AC MUC5B MYH9 MYLK MYO18A MYO19 MYOF NBEA NCOR1
NEBL NFATC2IP NGLY1 NIPBL NKTR NOSTRIN NOTCH3 NPEPPS NR3C1 NR6A1 NRCAM NRG1 NRG2 NRP1 NUAK1 NUCB1 NUMB NUP153 NUP160 NUP54 NVL OLA1 OSBP OSBPL10 OSBPL9
PACS1 PALLD PAN3 PARN PARP4 PATJ PAWR PCDHB16 PCED1B PDE1C PDE3A PDE7A PDE8A PDIA3 PDLIM5 PDS5A PDXDC1 PEAK1 PER2 PGRMC1 PHACTR2 PHF21A PHLPP2 PIAS2 PIK3C2B
PIKFYVE PLA2G4A PLD3 PLEKHA7 PLEKHM3 PLOD2 PMEPA1 PNN POC1B POGZ POLE POLR1B POU2F1 PPP3CC PRAG1 PRKCA PRKD1 PRKD3 PROS1 PRPF3 PSME4 PSMF1 PTBP3 PTK2 PTPN2
PTPN3 PTPRG PTPRJ PTPRK PUM2 R3HDM1 RAB6A RAB7A RALGAPB RALGPS2 RALY RAPGEF1 RASA2 RB1CC1 RBBP8 RBM14-RBM4 RBM25 RBM6 RBPMS RC3H1 RC3H2 RERE RGS17 RHEB RHPN2
RNF115 RNF216 RNF38 ROBO1 RORA RPH3AL RPL11 RPL13A RPL15 RPL28 RPL37 RPL8 RPN1 RPS11 RPS21 RPS6KB1 RRP1B RSRP1 SAMD5 SCAPER SCARB1 SCD SCMH1 SCN9A SCO1
SEMA3C SENP6 SEPTIN6 SERINC5 SERPINA2 SERPINE1 SETD5 SFMBT1 SGMS1 SGPP1 SH3KBP1 SH3PXD2B SHANK2 SIK2 SIK3 SIN3A SKP1 SLC22A3 SLC25A16 SLC25A2 SLC25A37 SLC2A3 SLC33A1 SLC35F3 SLC38A2
SLC39A11 SLC39A9 SLC4A7 SLC7A5 SMAD2 SMC3 SMYD3 SNX8 SP3 SPAG9 SPIDR SPPL2A SQSTM1 SRBD1 SRGAP1 SRPK2 SRRM1 SRSF4 ST3GAL5 ST6GAL2 STAT3 STAU2 STIP1 STK39 STRN
SUMF1 SUPT16H SYMPK SYNE2 SYT1 TASP1 TBC1D16 TBC1D8 TBL1X TCF12 TEAD1 TENT2 TFPI TGFBI THRAP3 THSD4 THSD7A TJP1 TLN2 TMEM117 TMEM245 TNFSF15 TNRC6B TPR TPX2
TRAF5 TRERF1 TRIM56 TRPC4AP TSC2 TTC28 TUBD1 TXNDC12 TXNRD1 UACA UBE2E2 UBE2K UBE4A UBE4B UBR3 UBR5 UGGT1 UIMC1 USP3 USP34 USP36 USP53 USP9X UVRAG VCAN
VCL VDAC2 VEZT VKORC1L1 VPS13B WDR43 WDR44 WWC1 WWC2 WWP1 XPNPEP3 XRRA1 ZFX ZFYVE9 ZKSCAN1 ZMAT4 ZMYM4 ZNF146 ZNF207 ZNF33A ZNF609 ZNF644 ZNF704 ZSWIM6 ZXDC
